# Klf1 OE mouse GSE46600 sample 252

Organism: Mus musculus
Source: Enrichr library Gene Perturbations from GEO
Set type: genes differentially expressed after knockdown, knockout, mutation or overexpression of the named gene
Resource: http://www.ncbi.nlm.nih.gov/geo/

Up-regulated or higher (387):
Abcb4, Acsl5, Actb, ADSS, Ahcy, Ahsp, AI506816, Akr1a1, Alad, Alox5ap, Alyref, Alyref2, Amd1, Anapc5, Ankrd13a, Anp32b, Anp32e, Ap3s1, Apeh, Aqp1, Arhgdia, Arpc4, Asns, Atp5f1a, Atp5f1b,
Atp5f1c, Atp5mc3, Atp5me, Atp5mf, Atp5pb, Atp5pf, Atp6v0c, Bag1, Banf1, BC023969, BC094435, Birc5, Blvrb, Bsg, C1qbp, Ca1, Ca2, Calr, Carnmt1, Ccna2, Ccnb1, Ccnb1ip1, Ccnb2, Cct5, Cct6a,
Cct7, Cd24a, Cd3e, Cd82, Cdc20, Cdc6, Cdca8, Cdk1, Cdk2ap1, Cdk4, Cdk5rap1, Ces2g, Cetn3, Cfl1, Chchd10, Ciao2a, Cks1b, Cks2, Cldn13, Cop1, Cox4i1, Cox5a, Cox5b, Cox6b2, Cox7a2,
Cox8a, Cst3, Ctbp1, Ctse, Ctsg, Cxcr4, Cyc1, Dars1, Ddx1, Ddx39a, Ddx39b, Ddx3x, Dek, Dgka, Dnajc8, Dnajc9, Dpy30, Dusp1, Dut, Dynlt1a, Eif1, Eif2s1, Eif2s3x, Eif3b, Eif3d,
Eif3g, Eif4a1, Eif5a, Elane, Elob, Eno1b, Erdr1x, Erh, Ermap, Etfa, Ezh2, F13a1, Fbl, Fen1, Fh1, Fkbp2, Fkbp8, Fos, Fth1, Ftl1, Fus, Fxyd5, Gapdh, Gas5, Gfi1b,
Glrx5, Gltp, Cycs, Gm10221, Gm11847, Gm16374, GM19420, Gm2710, GM3601, Gm5526, Gm5643, GM6453, Gmnn, Gnb2, Gng10, Gnl3, Gps1, Gpx1, Gpx4, Gstm5, Gstp1, Gtf2a2, H2ax, H2az1, H2bc13,
H3f3a, H3f3b, H3f5, Hacd1, Hba-a2, Hbb-b1, Hdac1, Hdgf, Hebp1, Hemgn, Hint1, Hk1, Hmbs, Hmga1b, Hmgb1, Hmgb3, Hmgn1, Hnrnpa1, Hnrnpd, Hnrnpf, Hnrnph1, Hnrnpm, Hnrnpu, Hpf1, Hprt1,
Hsp90aa1, Hsp90ab1, Hsp90b1, Hspa5, Hspd1, Hspe1, Ier2, Ifitm1, Ifitm2, Ifitm3, Ifrd2, Igh-VJ558, Ighm, Igkv6-23, Impdh2, Itgb7, Jchain, Junb, Kars1, Klf1, Kpna2, Lgals1, Lgals3, Lgals9, Lig1,
Lmo2, LOC100047604, Lrp10, Ly6a, Lyar, Lyz2, M6pr, Macroh2a1, Mad2l1, Magoh, Mcm2, Mcm3, Mcm4, Mcm5, Mcm6, Mcm7, Mcpt8, Mdh2, Metap2, Mki67, Mogs, Morf4l2, Mpo, Mrfap1, Mrpl12,
Mrpl18, Mrpl57, Mt1, Mt2, Psap, Mthfd1, Mtm1, Myb, Nap1l1, Ncapg2, Ndufa1, Ndufb10, Ndufb5, Ndufb9, Ndufc1, Ndufv2, Nedd4, Ngp, Nhp2, Nme1, Nop56, Npm1, Nsun2, Nucleolin, Nudc,
Nutf2, Odc1, P4hb, Pa2g4, Pabpc4, Pabpn1, Pacsin2, Paics, Pbdc1, Pbk, Pcbp1, Pcna, Pdap1, Pdia3, Pebp1, Pfn1, Phb2, Phf10, Plac8, Polr2l, Ppia, Ppib, Ppid, Ppm1g, Prdx2,
Prim1, Prpf8, Cap1, Prtn3, Psma5, Psmb7, Psmc4, Psmd12, Psmd14, Psmd6, Psme1, Ptges3, Ptma, Rab5if, Ran, Ranbp1, Rars1, Rbbp7, Rbmxl1, Rexo2, Rfc4, Rhag, Rhd, Rheb, Rhoa,
Rnps1, Rpl10a, Rpl28, Rpl36, Rpn1, Rps12, Rps13, Rps18-ps6, Rps27l, Rrm1, Rrm2, Rrp1, Ruvbl2, S100a4, S100a8, S100a9, Sap18b, Sec61g, Serpina3g, Set, Sfxn1, Slc16a1, Slc25a4, Slc25a5, Slc29a1,
Slfnlnc, Snhg1, Snrpa, Snrpa1, Snrpb, Snrpd1, Snrpd2, Snrpg, Snu13, Snx3, Srm, Srsf2, Srsf5, Srsf9, Ssna1, Ssrp1, Stard10, Stmn1, Sumo2, Supt16, Syce2, Syngr2, Taldo1, Tceal9, Tcp1,
Tfdp1, Timm17a, Timm23, Tipin, Tk1, Tkt, Tle5, Tma7, Tmem147, Tomm40, Tomm6, Tpi1, Trim28, Tuba1b, Tubb5, Txn1, U2af1, Uba2, Ubac1, Ubb-ps, Ubc, Ube2c, Ubxn1, Ucp2, Uhrf1,
Uqcr11, Uqcrc1, Urod, Usp1, Vcp, Vdac2, Vdac3, Vim, Xpnpep1, Ybx1, Ybx3, Zfas1

Down-regulated or lower (213):
Il7r, Rps10, Btla, Rps24, Ptprcap, Myh9, Gm10269, Rps20, Paip2, Psenen, Calm2, Pdk1, Rps29, Tgtp1, Tomm20, Gpr18, Cdipt, Tmsb4x, Gimap6, Cd53, Ccm2, Ms4a1, Rpgrip1, Usp39, Rps21,
Klrd1, Tuba1a, Mndal, Rpl37a, Arl6ip5, Gimap8, Efhd2, Retreg1, Tpm4, Actr3, Klhl9, H2-T23, P2ry10, Trp53inp1, Nsa2, Rpl22l1, Elovl5, Rpl14, LOC100048552, Cd69, Chchd2, Skp1, Slc28a2, Snrpf, 3930401B19Rik,
Rps27rt, Dapl1, Atp6v1d, Rpl9, Bach2, B230214O09Rik, Nme2, Npc2, Gm10268, Rpl38, Clk1, Rps15, AY036118, Cyba, Arhgdib, Rpl18, Rpl21, C78339, LOC630855, Rpl8, Gmfg, Saraf, Esyt2, Rps6-ps2, Gimap4,
Lef1, Gm10335, Tmem14c, Rpl35a, Rps4x, Capza1, Atp1b3, Rps19, Zfp871, H2-Q7, 1200015M12Rik, Ifi209, Limd2, Peli1, Ly6e, Rps15a, Rpl7, Jpt1, Ifit1bl1, Klhl6, Ifi213, Stk17b, Ly6c1, Trgv3, Itga6,
Cd52, Rps3a1, Heca, Thy1, Ndfip1, Rpl26, Chaserr, Lbr, Stk10, Dhx15, Btg1, Eef1b2, Gimap9, Akna, Srgn, Kcnn4, Arpc5, Shisa5, Itm2a, Fau, Trav12n-2, Selenop, Cd2, Xist, Kbtbd11,
Coro1a, Cytip, Snhg6, Ms4a6b, Actn1, Calm1, Tmem71, Cbfb, Rps28, Qdpr, Chordc1, Ngdn, Slfn2, Rps3, Wdr82, Pde3b, B2m, Gm12191, Rps23, Rap1b, Rpl35, Crlf3, LOC381765, Gpbp1, Ssh2,
Rpl11, St8sia6, E430024C06RIK, Rpl12, Mcl1, LOC665506, Sell, Dock11, AI467606, Egr1, Uqcrh, Rp9, Rps9, Ifi47, Laptm5, Cox7a2l, Cd3g, Gm4076, Actg1, Dctn6, Ctss, 2700079J08Rik, Rpl14-ps1, LOC100504120, Eif4a2,
Gm16409, Lcp1, Ccnd2, Tmem50a, LOC100503721, Rassf5, Uba52, Gimap3, Cd74, Ms4a4b, Mettl23, Ptprc, Dnaja1, Cd28, Akr1b1, Rpl6, Tcf7, Rpl10, Il2rg, Rps7, Psmb6, Gm5805, Rps16-ps2, Septin7, Rnaset2a,
Il18r1, Cstf2t, Polr2k, Msn, Cd3d, Ero1a, Sesn3, Rpl34, Pfdn5, Rpl39, Sulf2, Rps14, A130040M12Rik

Study: GSE46600
